Organism: Homo sapiens
Source: Enrichr library LINCS L1000 Chem Pert
Set type: genes differentially expressed after treatment with a drug or compound
Resource: https://clue.io/

Up-regulated or higher (113):
- AASS (aminoadipate-semialdehyde synthase)
- ABHD6 (abhydrolase domain containing 6, acylglycerol lipase)
- ACTL7A (actin like 7A)
- AMDHD2 (amidohydrolase domain containing 2)
- ANXA7 (annexin A7)
- APOE (apolipoprotein E)
- ARHGAP19 (Rho GTPase activating protein 19)
- ARHGAP22 (Rho GTPase activating protein 22)
- ARMH3 (armadillo like helical domain containing 3)
- ATP2B3 (ATPase plasma membrane Ca2+ transporting 3)
- BAG3 (BAG cochaperone 3)
- C1QA (complement C1q A chain)
- C2CD5 (C2 calcium dependent domain containing 5)
- CAPN10 (calpain 10)
- CCND2 (cyclin D2)
- CDK10 (cyclin dependent kinase 10)
- CEP76 (centrosomal protein 76)
- CEP97 (centrosomal protein 97)
- CPD (carboxypeptidase D)
- CPSF4 (cleavage and polyadenylation specific factor 4)
- CRBN (cereblon)
- CTSS (cathepsin S)
- CTSZ (cathepsin Z)
- DECR2 (2,4-dienoyl-CoA reductase 2)
- DLD (dihydrolipoamide dehydrogenase)
- DNMT1 (DNA methyltransferase 1)
- DTNA (dystrobrevin alpha)
- DYNC1LI2 (dynein cytoplasmic 1 light intermediate chain 2)
- EDA2R (ectodysplasin A2 receptor)
- EI24 (EI24 autophagy associated transmembrane protein)
- EPS8L1 (EPS8 signaling adaptor L1)
- EPS8L2 (EPS8 signaling adaptor L2)
- ESR1 (estrogen receptor 1)
- FBXO7 (F-box protein 7)
- FERMT2 (FERM domain containing kindlin 2)
- FGFR4 (fibroblast growth factor receptor 4)
- GMFB (glia maturation factor beta)
- GNL3L (G protein nucleolar 3 like)
- HAVCR1 (hepatitis A virus cellular receptor 1)
- HMBS (hydroxymethylbilane synthase)
- HNRNPH2 (heterogeneous nuclear ribonucleoprotein H2)
- HTR5A (5-hydroxytryptamine receptor 5A)
- IDUA (alpha-L-iduronidase)
- IFT122 (intraflagellar transport 122)
- IMPG1 (interphotoreceptor matrix proteoglycan 1)
- INO80B (INO80 complex subunit B)
- INTS9 (integrator complex subunit 9)
- ITGA4 (integrin subunit alpha 4)
- ITGA8 (integrin subunit alpha 8)
- ITSN1 (intersectin 1)
- KARS1 (lysyl-tRNA synthetase 1)
- KAZN (kazrin, periplakin interacting protein)
- KCNJ12 (potassium inwardly rectifying channel subfamily J member 12)
- KCNJ5 (potassium inwardly rectifying channel subfamily J member 5)
- KCNK5 (potassium two pore domain channel subfamily K member 5)
- KDELR2 (KDEL endoplasmic reticulum protein retention receptor 2)
- KDM4A (lysine demethylase 4A)
- KIR3DL1 (killer cell immunoglobulin like receptor, three Ig domains and long cytoplasmic tail 1)
- KTN1 (kinectin 1)
- LGALS8 (galectin 8)
- LOC100508797
- LRPAP1 (LDL receptor related protein associated protein 1)
- LSM12 (LSM12 homolog)
- LSM14A (LSM14A mRNA processing body assembly factor)
- MAPK1IP1L (mitogen-activated protein kinase 1 interacting protein 1 like)
- MARS1 (methionyl-tRNA synthetase 1)
- MYCBP2 (MYC binding protein 2)
- NABP1 (nucleic acid binding protein 1)
- NCAM1 (neural cell adhesion molecule 1)
- NEU2 (neuraminidase 2)
- NQO2 (N-ribosyldihydronicotinamide:quinone dehydrogenase 2)
- NR0B2 (nuclear receptor subfamily 0 group B member 2)
- OR10J1 (olfactory receptor family 10 subfamily J member 1)
- ORC1 (origin recognition complex subunit 1)
- OSBPL7 (oxysterol binding protein like 7)
- PAX4 (paired box 4)
- PCBD1 (pterin-4 alpha-carbinolamine dehydratase 1)
- PGAM1 (phosphoglycerate mutase 1)
- PLCE1 (phospholipase C epsilon 1)
- PLSCR2 (phospholipid scramblase 2)
- PLXDC1 (plexin domain containing 1)
- PLXNA1 (plexin A1)
- PNP (purine nucleoside phosphorylase)
- POLR2I (RNA polymerase II subunit I)
- POU4F3 (POU class 4 homeobox 3)
- PPP1R7 (protein phosphatase 1 regulatory subunit 7)
- PPP2R5D (protein phosphatase 2 regulatory subunit B'delta)
- PREPL (prolyl endopeptidase like)
- PRPF18 (pre-mRNA processing factor 18)
- PUDP (pseudouridine 5'-phosphatase)
- RAD50 (RAD50 double strand break repair protein)
- RFX1 (regulatory factor X1)
- RNASEH2A (ribonuclease H2 subunit A)
- RPL18 (ribosomal protein L18)
- SLC29A1 (solute carrier family 29 member 1 (Augustine blood group))
- SNX11 (sorting nexin 11)
- SOS2 (SOS Ras/Rho guanine nucleotide exchange factor 2)
- SRC (SRC proto-oncogene, non-receptor tyrosine kinase)
- STUM (stum, mechanosensory transduction mediator homolog)
- SYT11 (synaptotagmin 11)
- TAF9B (TATA-box binding protein associated factor 9b)
- TANK (TRAF family member associated NFKB activator)
- TBC1D1 (TBC1 domain family member 1)
- TCTN1 (tectonic family member 1)
- TJAP1 (tight junction associated protein 1)
- TNFAIP8 (TNF alpha induced protein 8)
- TXNRD1 (thioredoxin reductase 1)
- WSB1 (WD repeat and SOCS box containing 1)
- XBP1 (X-box binding protein 1)
- YME1L1 (YME1 like 1 ATPase)
- ZNF493 (zinc finger protein 493)
- ZWILCH (zwilch kinetochore protein)
- ZWINT (ZW10 interacting kinetochore protein)

Down-regulated or lower (79):
- ADCK2 (aarF domain containing kinase 2)
- AGXT (alanine--glyoxylate aminotransferase)
- AKR1C1 (aldo-keto reductase family 1 member C1)
- AMBN (ameloblastin)
- AP3S2 (adaptor related protein complex 3 subunit sigma 2)
- ARFRP1 (ARF related protein 1)
- ARHGAP25 (Rho GTPase activating protein 25)
- ARHGAP33 (Rho GTPase activating protein 33)
- ASAP3 (ArfGAP with SH3 domain, ankyrin repeat and PH domain 3)
- ATP2B1 (ATPase plasma membrane Ca2+ transporting 1)
- ATXN2L (ataxin 2 like)
- AURKA (aurora kinase A)
- BABAM2 (BRISC and BRCA1 A complex member 2)
- BARX2 (BARX homeobox 2)
- BCAT2 (branched chain amino acid transaminase 2)
- CACNB1 (calcium voltage-gated channel auxiliary subunit beta 1)
- CAPRIN1 (cell cycle associated protein 1)
- CAPRIN2 (caprin family member 2)
- CCDC33 (coiled-coil domain containing 33)
- CCR2 (C-C motif chemokine receptor 2)
- CD7 (CD7 molecule)
- CDC14A (cell division cycle 14A)
- CENPM (centromere protein M)
- CHRNG (cholinergic receptor nicotinic gamma subunit)
- CNTLN (centlein)
- COBLL1 (cordon-bleu WH2 repeat protein like 1)
- COMT (catechol-O-methyltransferase)
- CPS1 (carbamoyl-phosphate synthase 1)
- CPS1-IT1 (CPS1 intronic transcript 1)
- CREBBP (CREB binding lysine acetyltransferase)
- CREBZF (CREB/ATF bZIP transcription factor)
- CRK (CRK proto-oncogene, adaptor protein)
- CYP2A7 (cytochrome P450 family 2 subfamily A member 7)
- DAXX (death domain associated protein)
- DDX19A (DEAD-box helicase 19A)
- DDX49 (DEAD-box helicase 49)
- DHRS2 (dehydrogenase/reductase 2)
- DNAAF2 (dynein axonemal assembly factor 2)
- DNPH1 (2'-deoxynucleoside 5'-phosphate N-hydrolase 1)
- DPYD (dihydropyrimidine dehydrogenase)
- DSCC1 (DNA replication and sister chromatid cohesion 1)
- DVL2 (dishevelled segment polarity protein 2)
- EGR4 (early growth response 4)
- EHD1 (EH domain containing 1)
- EHD2 (EH domain containing 2)
- EMC7 (ER membrane protein complex subunit 7)
- EPB41L1 (erythrocyte membrane protein band 4.1 like 1)
- ESRP2 (epithelial splicing regulatory protein 2)
- FAM163A (family with sequence similarity 163 member A)
- FBRS (fibrosin)
- GARRE1 (granule associated Rac and RHOG effector 1)
- GATA3 (GATA binding protein 3)
- GGA1 (golgi associated, gamma adaptin ear containing, ARF binding protein 1)
- GNA15 (G protein subunit alpha 15)
- GOLGB1 (golgin B1)
- GRAMD1C (GRAM domain containing 1C)
- GREM2 (gremlin 2, DAN family BMP antagonist)
- GTPBP4 (GTP binding protein 4)
- HBB (hemoglobin subunit beta)
- HCN2 (hyperpolarization activated cyclic nucleotide gated potassium and sodium channel 2)
- HESX1 (HESX homeobox 1)
- HFE (homeostatic iron regulator)
- HTRA2 (HtrA serine peptidase 2)
- IDH2 (isocitrate dehydrogenase (NADP(+)) 2)
- IGF2R (insulin like growth factor 2 receptor)
- IGFBP1 (insulin like growth factor binding protein 1)
- IGFBP2 (insulin like growth factor binding protein 2)
- LDLRAD4 (low density lipoprotein receptor class A domain containing 4)
- MNAT1 (MNAT1 component of CDK activating kinase)
- PHKB (phosphorylase kinase regulatory subunit beta)
- PPP1R17 (protein phosphatase 1 regulatory subunit 17)
- PRB1 (proline rich protein BstNI subfamily 1)
- PRKACA (protein kinase cAMP-activated catalytic subunit alpha)
- RAB15 (RAB15, member RAS oncogene family)
- RETREG2 (reticulophagy regulator family member 2)
- RHO (rhodopsin)
- RPL39L (ribosomal protein L39 like)
- SOX4 (SRY-box transcription factor 4)
- VPS28 (VPS28 subunit of ESCRT-I)

Set: CPC004 HCC515 24H-anagrelide hydrochloride-10.0
